Set: AD-20-CH42_10uM
Species: Homo sapiens
Database: Harmonizome dataset NIBR DRUG-seq U2OS MoA Box Gene Expression Profiles
Description: Dose=10uM, 4-[3-(4-Methoxyphenyl)-5-phenyl-3,4-dihydropyrazol-2-yl]benzenesulfonamide, CDC42 Rho GTPase inhibitor targeting CDC42 (Novartis, 2950007)
Link: https://pubchem.ncbi.nlm.nih.gov/compound/2950007
Set type: drug perturbation
Association: gene-drug perturbation associations by differential expression of gene following drug perturbation
Measurement: gene expression by RNA-seq

Increased expression (3):
- C4A (complement C4A (Chido/Rodgers blood group))
- IFI27L2 (interferon alpha inducible protein 27 like 2)
- FTL (ferritin light chain)
